# Neratinib (maleate)_AN3 CA

Organism: Homo sapiens
Source: Harmonizome dataset Tahoe Therapeutics Tahoe 100M Perturbation Atlas
Set type: drug perturbation
Association: gene-drug perturbation associations by differential expression of gene following drug perturbation
Measurement: gene expression by RNA-seq

Neratinib (maleate) perturbation in AN3 CA cell line (Tahoe Therapeutics)

Increased expression (100):
- SCD (stearoyl-CoA desaturase)
- PDE4D (phosphodiesterase 4D)
- CANX (calnexin)
- MEST (mesoderm specific transcript)
- CADM2 (cell adhesion molecule 2)
- TSHZ2 (teashirt zinc finger homeobox 2)
- HSP90AB1 (heat shock protein 90 alpha family class B member 1)
- ZBTB20 (zinc finger and BTB domain containing 20)
- FGFR1 (fibroblast growth factor receptor 1)
- UTRN (utrophin)
- CTNNA1 (catenin alpha 1)
- MGP (matrix Gla protein)
- SOX6 (SRY-box transcription factor 6)
- RANBP17 (RAN binding protein 17)
- MACF1 (microtubule actin crosslinking factor 1)
- TPK1 (thiamin pyrophosphokinase 1)
- PRKDC (protein kinase, DNA-activated, catalytic subunit)
- FER (FER tyrosine kinase)
- KAZN (kazrin, periplakin interacting protein)
- BNIP3 (BCL2 interacting protein 3)
- EEF2 (eukaryotic translation elongation factor 2)
- OGA (O-GlcNAcase)
- SOS1 (SOS Ras/Rac guanine nucleotide exchange factor 1)
- HNRNPA1 (heterogeneous nuclear ribonucleoprotein A1)
- IMMP2L (inner mitochondrial membrane peptidase subunit 2)
- TRIO (trio Rho guanine nucleotide exchange factor)
- SEPTIN11 (septin 11)
- VEGFA (vascular endothelial growth factor A)
- ENAH (ENAH actin regulator)
- PDE4B (phosphodiesterase 4B)
- NR6A1 (nuclear receptor subfamily 6 group A member 1)
- LPP (LIM domain containing preferred translocation partner in lipoma)
- ZFAND3 (zinc finger AN1-type containing 3)
- NF1 (neurofibromin 1)
- GPHN (gephyrin)
- ARID1B (AT-rich interaction domain 1B)
- SRRM2 (serine/arginine repetitive matrix 2)
- BCAS3 (BCAS3 microtubule associated cell migration factor)
- RAPGEF6 (Rap guanine nucleotide exchange factor 6)
- ITGB1 (integrin subunit beta 1)
- MMP16 (matrix metallopeptidase 16)
- GSE1 (Gse1 coiled-coil protein)
- FNDC3B (fibronectin type III domain containing 3B)
- PCBP2 (poly(rC) binding protein 2)
- P4HA1 (prolyl 4-hydroxylase subunit alpha 1)
- ARHGEF12 (Rho guanine nucleotide exchange factor 12)
- MNAT1 (MNAT1 component of CDK activating kinase)
- UBR5 (ubiquitin protein ligase E3 component n-recognin 5)
- SMARCA1 (SNF2 related chromatin remodeling ATPase 1)
- PBX3 (PBX homeobox 3)
- PTK2 (protein tyrosine kinase 2)
- ENO1 (enolase 1)
- VPS13B (vacuolar protein sorting 13 homolog B)
- KPNB1 (karyopherin subunit beta 1)
- MAP4 (microtubule associated protein 4)
- CSDE1 (cold shock domain containing E1)
- HNRNPU (heterogeneous nuclear ribonucleoprotein U)
- NFIB (nuclear factor I B)
- CUX1 (cut like homeobox 1)
- TTC3 (tetratricopeptide repeat domain 3)
- EXOC6B (exocyst complex component 6B)
- PABPC1 (poly(A) binding protein cytoplasmic 1)
- WWC2 (WW and C2 domain containing 2)
- SMYD3 (SET and MYND domain containing 3)
- CDK6 (cyclin dependent kinase 6)
- MATR3 (matrin 3)
- EXT1 (exostosin glycosyltransferase 1)
- DLG1 (discs large MAGUK scaffold protein 1)
- ANKHD1 (ankyrin repeat and KH domain containing 1)
- TUBB (tubulin beta class I)
- JMJD1C (jumonji domain containing 1C)
- BPTF (bromodomain PHD finger transcription factor)
- MSRB3 (methionine sulfoxide reductase B3)
- MEOX2 (mesenchyme homeobox 2)
- CALR (calreticulin)
- KMT2C (lysine methyltransferase 2C)
- SCAF8 (SR-related CTD associated factor 8)
- ZNF148 (zinc finger protein 148)
- MED13L (mediator complex subunit 13L)
- PALS2 (protein associated with LIN7 2, MAGUK p55 family member)
- EEF1A1 (eukaryotic translation elongation factor 1 alpha 1)
- BIRC6 (baculoviral IAP repeat containing 6)
- PRELID2 (PRELI domain containing 2)
- ROCK2 (Rho associated coiled-coil containing protein kinase 2)
- PITPNC1 (phosphatidylinositol transfer protein cytoplasmic 1)
- EIF3A (eukaryotic translation initiation factor 3 subunit A)
- KHDRBS1 (KH RNA binding domain containing, signal transduction associated 1)
- PEG10 (paternally expressed 10)
- MKLN1 (muskelin 1)
- ZNF292 (zinc finger protein 292)
- TMSB4X (thymosin beta 4 X-linked)
- HIPK2 (homeodomain interacting protein kinase 2)
- SRPK1 (SRSF protein kinase 1)
- CAMTA1 (calmodulin binding transcription activator 1)
- ITGAV (integrin subunit alpha V)
- RSF1 (remodeling and spacing factor 1)
- IL6ST (interleukin 6 cytokine family signal transducer)
- ANKRD17 (ankyrin repeat domain 17)
- RERE (arginine-glutamic acid dipeptide repeats)
- SRPK2 (SRSF protein kinase 2)

Decreased expression (100):
- VIM (vimentin)
- TMSB10 (thymosin beta 10)
- RPS12 (ribosomal protein S12)
- RPL23 (ribosomal protein L23)
- RPS6 (ribosomal protein S6)
- RPL37A (ribosomal protein L37a)
- RPS8 (ribosomal protein S8)
- RPL35A (ribosomal protein L35a)
- ACTG1 (actin gamma 1)
- MT2A (metallothionein 2A)
- NAP1L1 (nucleosome assembly protein 1 like 1)
- RACK1 (receptor for activated C kinase 1)
- RPL34 (ribosomal protein L34)
- RPS3 (ribosomal protein S3)
- RPLP1 (ribosomal protein lateral stalk subunit P1)
- RPL12 (ribosomal protein L12)
- RPL31 (ribosomal protein L31)
- RPL9 (ribosomal protein L9)
- RPS24 (ribosomal protein S24)
- HSP90AA1 (heat shock protein 90 alpha family class A member 1)
- AKAP12 (A-kinase anchoring protein 12)
- RPS19 (ribosomal protein S19)
- RAB7A (RAB7A, member RAS oncogene family)
- KDM5B (lysine demethylase 5B)
- RPS2 (ribosomal protein S2)
- RPS4X (ribosomal protein S4 X-linked)
- RPL36 (ribosomal protein L36)
- RPL7 (ribosomal protein L7)
- RPL37 (ribosomal protein L37)
- RPLP2 (ribosomal protein lateral stalk subunit P2)
- RPS14 (ribosomal protein S14)
- RPS10 (ribosomal protein S10)
- SMC4 (structural maintenance of chromosomes 4)
- TPT1 (tumor protein, translationally-controlled 1)
- LINGO2 (leucine rich repeat and Ig domain containing 2)
- RPL11 (ribosomal protein L11)
- HBP1 (HMG-box transcription factor 1)
- RPS17 (ribosomal protein S17)
- MIS18BP1 (MIS18 binding protein 1)
- RPL26 (ribosomal protein L26)
- RPS29 (ribosomal protein S29)
- S100A9 (S100 calcium binding protein A9)
- FTL (ferritin light chain)
- IER3 (immediate early response 3)
- RPS15 (ribosomal protein S15)
- HNRNPA2B1 (heterogeneous nuclear ribonucleoprotein A2/B1)
- RPL32 (ribosomal protein L32)
- ARL6IP1 (ARL6 interacting reticulophagy regulator 1)
- RPL27 (ribosomal protein L27)
- ARID4B (AT-rich interaction domain 4B)
- PRRC2C (proline rich coiled-coil 2C)
- CREBBP (CREB binding lysine acetyltransferase)
- RPL17-C18orf32 (RPL17-C18orf32 readthrough)
- RPL19 (ribosomal protein L19)
- PRPF40A (pre-mRNA processing factor 40A)
- NAMPT (nicotinamide phosphoribosyltransferase)
- KMT5B (lysine methyltransferase 5B)
- RPL35 (ribosomal protein L35)
- CNNM2 (cyclin and CBS domain divalent metal cation transport mediator 2)
- MTUS1 (microtubule associated scaffold protein 1)
- NFATC3 (nuclear factor of activated T cells 3)
- LUC7L3 (LUC7 like 3 pre-mRNA splicing factor)
- DDX5 (DEAD-box helicase 5)
- ZC3H13 (zinc finger CCCH-type containing 13)
- TOP2A (DNA topoisomerase II alpha)
- YBX3 (Y-box binding protein 3)
- WSB1 (WD repeat and SOCS box containing 1)
- RBM4 (RNA binding motif protein 4)
- RPS21 (ribosomal protein S21)
- TBL1XR1 (TBL1X/Y related 1)
- PNPLA8 (patatin like domain 8, phospholipase A2)
- EIF2S2 (eukaryotic translation initiation factor 2 subunit beta)
- KDM3B (lysine demethylase 3B)
- RFX7 (regulatory factor X7)
- SRP14 (signal recognition particle 14)
- RPS27A (ribosomal protein S27a)
- AASS (aminoadipate-semialdehyde synthase)
- GPX4 (glutathione peroxidase 4)
- TIMP2 (TIMP metallopeptidase inhibitor 2)
- TTC28 (tetratricopeptide repeat domain 28)
- RB1 (RB transcriptional corepressor 1)
- SLC25A33 (solute carrier family 25 member 33)
- RSL24D1 (ribosomal L24 domain containing 1)
- RPL5 (ribosomal protein L5)
- PIK3C2A (phosphatidylinositol-4-phosphate 3-kinase catalytic subunit type 2 alpha)
- S100A6 (S100 calcium binding protein A6)
- MTPN (myotrophin)
- CALM1 (calmodulin 1)
- RAB6A (RAB6A, member RAS oncogene family)
- UQCRB (ubiquinol-cytochrome c reductase binding protein)
- TAF1D (TATA-box binding protein associated factor, RNA polymerase I subunit D)
- RPLP0 (ribosomal protein lateral stalk subunit P0)
- RPS25 (ribosomal protein S25)
- EIF1 (eukaryotic translation initiation factor 1)
- EIF4A1 (eukaryotic translation initiation factor 4A1)
- HLA-E (major histocompatibility complex, class I, E)
- TOP1 (DNA topoisomerase I)
- FOXO3 (forkhead box O3)
- BRD7 (bromodomain containing 7)
- LAMB3 (laminin subunit beta 3)
